# BRD-K42191735_buparlisib_HA1E_24_h_1.11_um

Organism: Homo sapiens
Source: Harmonizome dataset LINCS L1000 CMAP Signatures of Differentially Expressed Genes for Small Molecules
Set type: small molecule perturbation
Association: gene-small molecule associations by differential expression of gene following small molecule perturbation
Measurement: gene expression by L1000 assay

Increased expression (44):
- NBEA (neurobeachin)
- PROM1 (prominin 1)
- ABCC3 (ATP binding cassette subfamily C member 3)
- CHI3L1 (chitinase 3 like 1)
- IRS2 (insulin receptor substrate 2)
- DAB2 (DAB adaptor protein 2)
- CD44 (CD44 molecule (IN blood group))
- CHGB (chromogranin B)
- TNFRSF10B (TNF receptor superfamily member 10b)
- APOD (apolipoprotein D)
- CFB (complement factor B)
- JADE2 (jade family PHD finger 2)
- WDTC1 (WD and tetratricopeptide repeats 1)
- CDKN1A (cyclin dependent kinase inhibitor 1A)
- NELL2 (neural EGFL like 2)
- MT1H (metallothionein 1H)
- EIF1AY (eukaryotic translation initiation factor 1A Y-linked)
- TFAP2B (transcription factor AP-2 beta)
- FBN2 (fibrillin 2)
- TNFSF10 (TNF superfamily member 10)
- ABCA1 (ATP binding cassette subfamily A member 1)
- NVL (nuclear VCP like)
- MEIS2 (Meis homeobox 2)
- EFEMP1 (EGF-like fibulin extracellular matrix protein 1)
- EFNA1 (ephrin A1)
- SERPING1 (serpin family G member 1)
- ALDH1A3 (aldehyde dehydrogenase 1 family member A3)
- DDX3Y (DEAD-box helicase 3 Y-linked)
- SMA4
- LIMCH1 (LIM and calponin homology domains 1)
- TIMP3 (TIMP metallopeptidase inhibitor 3)
- CIDEB (cell death inducing DFFA like effector b)
- PPFIBP1 (PPFIB scaffold protein 1)
- 1060P11.3
- MYLK (myosin light chain kinase)
- EDN1 (endothelin 1)
- PLSCR4 (phospholipid scramblase 4)
- S100A8 (S100 calcium binding protein A8)
- CD99 (CD99 molecule (Xg blood group))
- CAMK2N1 (calcium/calmodulin dependent protein kinase II inhibitor 1)
- ARID5B (AT-rich interaction domain 5B)
- CRIM1 (cysteine rich transmembrane BMP regulator 1)
- MAFF (MAF bZIP transcription factor F)
- IDS (iduronate 2-sulfatase)

Decreased expression (43):
- ABCC5 (ATP binding cassette subfamily C member 5)
- ADGRG1 (adhesion G protein-coupled receptor G1)
- ADRB2 (adrenoceptor beta 2)
- ALDOA (aldolase, fructose-bisphosphate A)
- ALDOC (aldolase, fructose-bisphosphate C)
- ARG2 (arginase 2)
- ASNS (asparagine synthetase (glutamine-hydrolyzing))
- BNIP3 (BCL2 interacting protein 3)
- CD24 (CD24 molecule)
- DDIT4 (DNA damage inducible transcript 4)
- DHCR24 (24-dehydrocholesterol reductase)
- DHRS2 (dehydrogenase/reductase 2)
- EEF1A2 (eukaryotic translation elongation factor 1 alpha 2)
- EIF5 (eukaryotic translation initiation factor 5)
- ENPP2 (ectonucleotide pyrophosphatase/phosphodiesterase 2)
- FAM162A (family with sequence similarity 162 member A)
- GARS1 (glycyl-tRNA synthetase 1)
- GPC3 (glypican 3)
- GPI (glucose-6-phosphate isomerase)
- HOMER1 (homer scaffold protein 1)
- IGFBP3 (insulin like growth factor binding protein 3)
- INSIG1 (insulin induced gene 1)
- JCHAIN (joining chain of multimeric IgA and IgM)
- MAGEA3 (MAGE family member A3)
- MFAP5 (microfibril associated protein 5)
- MMP12 (matrix metallopeptidase 12)
- NRN1 (neuritin 1)
- PAX8 (paired box 8)
- PCOLCE2 (procollagen C-endopeptidase enhancer 2)
- PGK1 (phosphoglycerate kinase 1)
- PLOD2 (procollagen-lysine,2-oxoglutarate 5-dioxygenase 2)
- PSAT1 (phosphoserine aminotransferase 1)
- QPRT (quinolinate phosphoribosyltransferase)
- S100P (S100 calcium binding protein P)
- SCD (stearoyl-CoA desaturase)
- SPINK1 (serine peptidase inhibitor Kazal type 1)
- SQLE (squalene epoxidase)
- STC2 (stanniocalcin 2)
- STK10 (serine/threonine kinase 10)
- TARS1 (threonyl-tRNA synthetase 1)
- TMED5 (transmembrane p24 trafficking protein 5)
- TPD52 (tumor protein D52)
- YARS1 (tyrosyl-tRNA synthetase 1)
